# 3hr ethanol

Organism: Rattus norvegicus
Source: Enrichr library TG GATES 2020
Set type: genes differentially expressed in rat or human cells and tissues after a compound
Resource: https://toxico.nibiohn.go.jp/english/

Genes (185):
Ablim3, Acaca, Adap2, Ahctf1, Amacr, Amigo3, Angptl4, Appbp2, Arhgef3, Arl4d, Arrdc4, Atp1b1, Atxn1l, Axin2, B4galnt1, Bckdk, Bcl6b, Birc2, C2h4orf46, Ca3, Card10, Ccdc117, Ccdc167, Cdkl5, Cep152,
Chmp4c, Chordc1, Cited2, Clca2, Clcn3, Cldn25, Cyp26b1, Ddhd2, Dhdds, Dipk2a, Dixdc1, Dnaaf10, Dtx4, Dusp6, Dyrk2, Ednra, Elovl6, Esf1, Fahd1, Fasn, Fastkd5, Fbxo33, Fbxo5, Fundc2, Gadd45b,
Gcnt2, Got1, Gpd2, Gskip, Gtpbp4, H6pd, Hdac2, Hexim1, Hmgcr, Homer1, Hsph1, Il13ra2, Il6r, Irf2bp2, Iws1, Jund, Kcnj8, Kcnk5, Klf10, Klf13, Klf15, Klf9, Kng2, Laptm4b, Lmcd1,
LOC100910424, LOC102555644, Lox, Lrrfip1, Luc7l1, Mad2l1bp, Med13, Mknk2, Mrnip, Msh3, Mtmr7, Myorg, Naa15, Nampt, Ncald, Nectin2, Net1, Nfe2l2, Ngdn, Nmnat3, Nop58, Nrep, Nupr1, Ocln, Odad4,
Onecut1, Onecut2, Pank3, Parp16, Pdlim2, Pkib, Pklr, Plekha6, Plin3, Pnn, Polg2, Polr3d, Ppcs, Ppil3, Ppp2r5e, Pptc7, Prelid2, Prickle1, Prkaca, Prkag2, Proser2, Prpf4b, Pxdc1, R3hdm2, Rabl3,
Rad23b, Rarb, Rasgef1b, Rbm15, Rbpj, Rcan1, Rgs16, Rimoc1, Rin2, Rnd3, Rnf125, Rnf144a, Rnf152, Rnf217, Rrp8, Rsrp1, Scd, Sdc4, Selenos, Serf1, Sesn1, Sesn2, Sf3a1, Sh3yl1, Slc16a6,
Slc2a5, Slc37a4, Slc6a9, Snapc1, Snx11, Socs2, Spink1, Srsf6, Ssx2ip, Stx18, Swi5, Tent5a, Tent5c, Thrsp, Tmem144, Tmem252, Tnfaip3, Tom1l2, Tra2a, Tra2b, Trhde, Tsc22d3, Ulk1, Usp1, Vps37a,
Vps37b, Xk, Ythdf2, Zbtb6, Zdhhc23, Zfand2a, Zfp266, Zfp354a, Zfp395, Zfp933
